Signature: EPINEPHRINE
Species: Mus musculus
Database: PTMsigDB
Category: sites that change under a treatment, curated by PhosphoSitePlus

Proteins with sites that go up (3):
- Adrb2 (adrenergic receptor, beta 2): S355 up; S356 up; PMID 18056263, 17482545
- Mapk3 (mitogen-activated protein kinase 3): T203 up; Y205 up; PMID 12297510, 17257813
- Ppp1r3a (protein phosphatase 1, regulatory subunit 3A): S48 up; S67 up; PMID 10648825, 17257813
